Organism: Homo sapiens
Source: Harmonizome dataset CM4AI KOLF21J CRISPRi Gene Perturbation Atlas
Set type: gene perturbation
Association: gene-gene perturbation associations by differential expression of gene A following perturbation of gene B
Measurement: gene expression by RNA-seq

Increased expression (438):
CCDC121, BCL2L2, CREG1, ACKR4, RPAP3, IPCEF1, RASSF6, SGK2, GBGT1, SOX6, GREB1L, SEC14L6, CDK20, CERCAM, NFATC2, KBTBD11, APOL2, GGACT, TCEAL1, MYH11, PXDNL, MYT1, GLYATL1, SPTBN5, CRTC2,
CLC, PRR15, NGF, SEMA3C, FGF20, RBM46, FBXL3, MEGF9, AQP4, ASIC1, SKIDA1, AP5S1, ACSM3, ATP8B3, LAMB2, EDAR, GPR183, OAS3, FBLN5, LCAT, RGPD5, CMKLR2, GPHA2, UAP1, MMP11,
COL16A1, INMT, ZBTB16, CALHM6, LOC124904542, CCDC191, AHSP, MEOX2, AGBL2, HAS2, FCSK, TMEM200B, DORIP1, DNAH5, BEND6, RSPO2, QPRT, TSEN34, SEPHS2, DCX, ZNF521, ARMCX1, VPS4A, TSLIG3B, USP10,
SLC35H1, CPNE7, FKBPL, FBLL1, DROSHA, FAM217A, TCP11L2, NTMT2, TNRC6C, CRLF1, PAK1IP1, LTC4S, PIGU, ZNF175, KLF11, DNAI2, ABCC6, SLC22A16, MAP3K6, SOX21, SYCP1, ACTL10, FER1L6, HRH1, SLC5A12,
BGLAP, DSG3, KCNJ9, LMO1, LMO2, GJB1, TMEM171, SKOR1, ACCS, VSTM2L, CACNA1F, CACNA1I, REN, PNCK, MFAP5, FAM86B2, FAM86B1, MORN3, TUBB1, SULT1A3, CSMD3, SLC16A8, DUSP10, ZBTB47, LRRC8E,
VTA1, PROKR2, CARD14, EQTN, CSRP3, EGFLAM, JOSD2, KRT27, INHBA, SLC26A7, PI16, IL5RA, TRPC6, CNTNAP5, GABBR2, PKP3, EYS, BTN1A1, GNL2, IGFL4, SIK1, CD7, RPN1, HOXC10, CADM2,
PNLIPRP2, CCER2, PI4KA, USP4, OTOA, GIPC3, GPAT3, ZNF221, UBXN2A, NBPF14, ZSCAN31, WDR64, DECR2, ABCC11, EMG1, GRID2, SLC2A5, KRT86, TTLL13, ZUP1, SMIM45, ZNF593OS, ANKRD42-DT, TNS1-AS1, APP-DT,
ZC3H11C, CFAP144, SPATA31H1, DRC5, DYNLT2, ACP7, MATCAP2, NALF1, PRH1-TAS2R14, METTL27, GALNT17, DYNLT4, H4C9, MUCL3, SMIM31, SPMIP5, PCDHA5, RERG, ZNF572, TLR8, UBXN8, TFEC, SCIMP, TIFA, MC1R,
OAF, S1PR3, TACSTD2, OR1F1, PUSL1, GGT1, TRIM66, ERVFRD-1, TNFRSF19, CYP2F1, GOLGA6L9, MTMR1, SEMA3B, RASAL3, GDF5, ASIC4, CDKL2, FAM107A, MLANA, SLC22A1, CCND1, BCO2, BHLHE41, PNPLA2, ARMC12,
PIWIL4, NAIP, CCR8, CACNG2, HSF2BP, BAK1, RNF103, SCART1, PBRM1, BDKRB2, TNFRSF25, SCML2, DCLK2, RSPH10B2, UBQLNL, EFCAB9, CERKL, LCNL1, NLRC3, DNAH10, EDN1, JAKMIP2, KLF2, CD248, ARPC5L,
CDH12, TREH, SH2D4B, TCIRG1, FAM177B, TDRD12, FJX1, IL21R, TTLL11, BCL6B, NTSR1, MAPK15, ANKRD31, ACKR3, DDX4, ZNF211, JPH2, SLCO5A1, NOS2, CHAT, ZNF471, NGFR, IGFBP3, PLSCR2, KCNK7,
KCNK2, CCDC158, NPPA, NPIPB15, APOM, FBXO32, DCAF12L1, MXD3, ITGA8, BHMT, RIN3, EFCAB12, ANAPC2, PAH, RGS7, HSD11B1, SLC22A31, CPXM1, RPGRIP1, ARHGAP40, NLGN2, UPK2, HLA-DQB1, EIF4E1B, GOLGA8H,
GOLGA8A, ZNF837, FKBP1C, ANKS1B, ADAM15, FAM151A, PDGFC, NLGN1, CER1, PCDH19, ABHD12B, VWA8, C2CD4D, SERP2, EMP1, HSD17B8, HSD17B1, HSD17B2, LRRK2, SFRP5, HTR1D, HTR1B, TSLIG3C, FGF1, ZGLP1,
ZC3H12A, MDGA1, EGR4, CNTD1, SFRP4, HSD17B3, KIAA1755, CLCN1, PGBD4, ZFAND3, CHD5, ADH4, CYP26A1, BFSP2, CRYGA, BRICD5, ZNF699, NRXN1, SDK1, ZNF804B, CHRNA10, HARBI1, ITIH4, MYL7, MYL5,
DNAAF3, PODNL1, CSNK2A3, KLLN, IFI6, C8orf74, FBXW7, NLRP10, SMCR8, TDRD1, HCST, ATF7, CTNNAL1, ADAMTSL2, HSBP1L1, TRPV2, COX11, FAM120AOS, TMEM82, C16orf86, DLX4, OCSTAMP, KCNE3, GLIS2, OXCT2,
SLC28A2, PARP10, SPP1, FGFR3, IL17C, C22orf23, PADI1, PADI2, PPP1R3C, MST1R, GPR171, SIAE, LANCL3, PSTPIP1, NRG2, RBM15B, FAM114A2, UBR4, RTN4RL1, TSKS, DISP2, KCNH4, SLC28A1, NDUFAF1, OR2H2,
LRRC3B, LY6G5B, UQCRQ, AGBL1, WNK4, BOLA2, TSHR, FXYD3, NPB, DGKI, CYGB, RUMY2, FGF7, SCIN, HRC, CD3E, PITX2, CD36, SPDYE2B, RAMP1, RDH10, MAF, MLF1, FBXO45, YIPF3,
UBN1, BMP7, SUGP2, CTXN1, PRRC2A, CHN1, TRIM27, FAM234A, PPP1R13B, GFER, UQCC3, HDGFL3, ABCC1

Decreased expression (242):
GIPC2, CNPY4, JAG1, SLC27A4, ZNF428, DPH5, HADHA, MRPL54, LMTK3, ZNF224, DHCR7, ZNF605, SPON1, RYR3, CPSF3, ZNF493, PURA, TEK, CYP19A1, HGH1, PISD, ELMO3, TRIM61, HS3ST2, INSC,
MBD6, ZNF668, SCMH1, ZNF845, ZNF584, ZNF501, PMM1, TMEM102, WDFY2, ZNF214, VAMP1, SLC5A10, GRM8, ZNF518B, RPS6KA4, ST8SIA4, FOXL2NB, TRIB3, ZBTB33, ATP1A3, SAYSD1, IPO8, LRCH2, TNNT2, CCDC142,
RBKS, CHP2, WASF1, FBXO8, ALG14, NUDT14, ZNF630, CCDC73, ZBTB21, CALB1, RDM1, PROS1, UCMA, ZNF524, STX1A, RASL11B, CC2D1B, CDH24, PLCD3, ADGRG6, MARS2, CADM3, C11orf98, FAM133A, CFAP251,
ZSCAN16, CHPF2, CCR5AS, PINK1, CCDC172, ATAD1, CFAP68, COX6A1, NOXA1, MAPK9, C2CD4C, ZNF304, CYBC1, BCAS4, GID8, TRAPPC3, METTL3, TBPL1, ARMC6, TMEM169, ACTG2, NPR1, MAST3, GIN1, SHOC1,
PLA2G15, MAP3K11, H2BC18, NLRP14, SUMO2, DPP7, SHFL, PCDHGB6, MITF, ADORA2A, ZNF226, SLC2A4, DPY19L2, AP5Z1, CNBD1, AURKA, SLC8B1, DDX51, ORAI3, GCSH, EEF1AKMT4, WHR1, VSIG10L, NOX4, CDK11B,
SPRING1, EHBP1, PPM1M, HM13, TMEM135, SGK1, EFHD1, F2RL1, MTUS2, RAB11FIP4, GMPR, RGS16, FAM32A, CYP27C1, ZNF322, FRMD3, SPPL3, HSPA1A, MSH2, SALL2, TIGD4, CLVS1, DDRGK1, ZNF449, HLA-B,
YARS1, NFIL3, MARCHF7, RMI2, FKBP11, DNAAF9, HAPSTR1, C10orf88, PDK2, DHRS11, HPS5, ZNF606, UTF1, MAPKAPK5, CCDC136, STMN1, C6orf136, WDR91, NCOA7, GPC2, SLC25A32, GCNT2, IKZF4, PER2, HIGD1A,
ATXN7L3B, PSENEN, EIF3E, MED12, ZNF714, EIF3B, MYCN, FEM1C, TXNDC12, ZNF263, LYPLA2, TERF2, RRP12, TMEM127, PMEL, LGI4, ATAD3A, IQCB1, TPO, TNFAIP8L2-SCNM1, CYP2U1, CPT1A, RREB1, UBB, DUS4L,
PWWP2B, PPFIA2, ZNF468, PIP4K2C, AURKB, IL4R, SECISBP2L, NUP107, TUBB4B, MIEN1, PIK3R3, PSMD13, NSMCE2, DUT, TNFRSF12A, GAB2, SRGAP2, RPSA2, NDUFS4, DSEL, TIAL1, AAR2, TMEM87B, ART3, C2orf81,
RIGI, AFTPH, FHIP1B, ZNF879, RBM33, CAPN13, DOCK10, PKHD1, CP, EHHADH, PRTG, CPTP, ANKMY1, DIP2A, RHBDL2, SOCS3, STC2

Gene set: SKA1
spindle and kinetochore associated complex subunit 1.  (NCBI Entrez Gene Database, 220134)
